Set: Differentially Expressed Proteins In The Midbrain Of R6/2 Vs WT PXD008099
Species: Homo sapiens
Database: Enrichr library HDSigDB Human 2021
Set type: gene signatures collected for Huntington's disease research
Resource: https://www.hdinhd.org/

Genes (112):
ACOT11, ACSS1, ACY3, ALDH1A1, ALDH1L1, ALDH6A1, AMER2, ANAPC1, ASL, ATP1B2, BIRC6, BORCS6, CAMKK2, CBX5, CCDC136, CIT, CLCN1, CLCN2, CLMN, CLU, CMPK2, CP, CRYAB, CYP2J2, DGLUCY,
EFHD2, ENTPD2, ETNPPL, F3, FDPS, FHL1, FLNB, FLOT1, FN3K, FTL, GALE, GAS7, GJA1, GLO1, GLTP, GLUL, GNG11, GRIA3, HARS2, HMGCS1, HMGN5, IRGM, ITGB8, ITIH2, KCNJ10,
LPCAT4, LRRTM1, LUC7L2, M6PR, MAP6D1, MARCKSL1, MRI1, MYCBP2, NDRG2, NECAB2, NGEF, NOS1, NUBPL, NUDT18, PADI2, PAFAH1B3, PEX5L, PHKB, PITPNC1, PLCL1, PMM2, PPM1G, PPP2R2D, PRDX6, PRKCD,
PRODH, PSMD4, PSME2, PZP, QDPR, RAB3B, RNPEP, RPL37A, RPL37AP8, RYR2, SEC14L2, SEMA4A, SERPINA1, SERPINA3, SERPINB1, SERPINE2, SGTA, SH3BGRL, SHANK3, SLC18A2, SLC1A2, SLC27A1, SLC4A4, SLC7A10, SNX1,
SPARC, SPARCL1, SPOCK2, STAT1, STX12, SYT6, TCERG1, TMX1, TPH2, TST, TTYH1, VWA5A
